BRD-K93296644_-666_NPC_24.0_h_10.0_um
Homo sapiens, Harmonizome dataset LINCS L1000 CMAP Signatures of Differentially Expressed Genes for Small Molecules

Set type: small molecule perturbation
Association: gene-small molecule associations by differential expression of gene following small molecule perturbation
Measurement: gene expression by L1000 assay

Increased expression (80):
- 1060P11.3
- ACAT2 (acetyl-CoA acetyltransferase 2)
- ACOT13 (acyl-CoA thioesterase 13)
- ACP5 (acid phosphatase 5, tartrate resistant)
- ANXA4 (annexin A4)
- ARHGDIB (Rho GDP dissociation inhibitor beta)
- ARL4C (ARF like GTPase 4C)
- AZGP1 (alpha-2-glycoprotein 1, zinc-binding)
- BLNK (B cell linker)
- C6orf62 (chromosome 6 open reading frame 62)
- CAMK2N1 (calcium/calmodulin dependent protein kinase II inhibitor 1)
- CASP1 (caspase 1)
- CAV1 (caveolin 1)
- CCNB2 (cyclin B2)
- CD24 (CD24 molecule)
- CD44 (CD44 molecule (IN blood group))
- CD74 (CD74 molecule)
- CDC25B (cell division cycle 25B)
- CDH1 (cadherin 1)
- COG7 (component of oligomeric golgi complex 7)
- COL8A2 (collagen type VIII alpha 2 chain)
- CPE (carboxypeptidase E)
- CRABP2 (cellular retinoic acid binding protein 2)
- CRYBG1 (crystallin beta-gamma domain containing 1)
- CTNND1 (catenin delta 1)
- DEFA4 (defensin alpha 4)
- DENND1B (DENN domain containing 1B)
- DEPP1 (DEPP autophagy regulator 1)
- DIPK1A (divergent protein kinase domain 1A)
- DNTT (DNA nucleotidylexotransferase)
- EPAS1 (endothelial PAS domain protein 1)
- EPCAM (epithelial cell adhesion molecule)
- FGFR2 (fibroblast growth factor receptor 2)
- GAS6 (growth arrest specific 6)
- GATA3 (GATA binding protein 3)
- GPNMB (glycoprotein nmb)
- GRB7 (growth factor receptor bound protein 7)
- GUSBP11 (GUSB pseudogene 11)
- H2BC8 (H2B clustered histone 8)
- HOMER3 (homer scaffold protein 3)
- HSD17B6 (hydroxysteroid 17-beta dehydrogenase 6)
- IFIH1 (interferon induced with helicase C domain 1)
- IGL (immunoglobulin lambda locus)
- IGLL1 (immunoglobulin lambda like polypeptide 1)
- IGLL3P (immunoglobulin lambda like polypeptide 3, pseudogene)
- IL13RA1 (interleukin 13 receptor subunit alpha 1)
- IPO13 (importin 13)
- ITGB4 (integrin subunit beta 4)
- JCHAIN (joining chain of multimeric IgA and IgM)
- KCTD12 (potassium channel tetramerization domain containing 12)
- LITAF (lipopolysaccharide induced TNF factor)
- MAN1A1 (mannosidase alpha class 1A member 1)
- MMP9 (matrix metallopeptidase 9)
- PECAM1 (platelet and endothelial cell adhesion molecule 1)
- PLA2G4A (phospholipase A2 group IVA)
- POSTN (periostin)
- PSMF1 (proteasome inhibitor subunit 1)
- PTK2B (protein tyrosine kinase 2 beta)
- PTPRK (protein tyrosine phosphatase receptor type K)
- PXN (paxillin)
- PYCARD (PYD and CARD domain containing)
- RAB25 (RAB25, member RAS oncogene family)
- RGCC (regulator of cell cycle)
- RIMS3 (regulating synaptic membrane exocytosis 3)
- S100A8 (S100 calcium binding protein A8)
- SDC1 (syndecan 1)
- SERPINA1 (serpin family A member 1)
- SHB (SH2 domain containing adaptor protein B)
- SKAP2 (src kinase associated phosphoprotein 2)
- SOCS2 (suppressor of cytokine signaling 2)
- SOWAHC (sosondowah ankyrin repeat domain family member C)
- SQOR (sulfide quinone oxidoreductase)
- THBS1 (thrombospondin 1)
- TNFRSF21 (TNF receptor superfamily member 21)
- TRD (T cell receptor delta locus)
- TRDV3 (T cell receptor delta variable 3)
- TRIB3 (tribbles pseudokinase 3)
- ZFP36L2 (ZFP36 like 2 zinc finger CCCH-type)
- ZNF331 (zinc finger protein 331)
- ZNF91 (zinc finger protein 91)

Decreased expression (50):
ADAMTS1, AGR2, AKAP12, ALCAM, ANXA5, APOD, BST2, CCN2, CD55, CDH2, CDKN1C, CLU, CXCL14, CXCL8, DCBLD2, EEF1D, EFEMP1, EGR1, EGR3, F13A1, GOLGA8A, GSTA4, GSTM3, IGFBP3, IGFBP4,
KPNB1, KRT10, LAMC1, LPAR1, LRP4, MAGEA3, MAGEA6, MEIS1, NDN, PAICS, PCDH9, PLA2G2A, PNMA1, PPP1CA, PROM1, PTCH1, RCN1, RPS11, SACS, SET, SRSF6, TCN1, TFF3, TNFRSF10B, TUBB2B
